CPC014 PC3 6H-hy-11005-10.0
Homo sapiens, Enrichr library LINCS L1000 Chem Pert

Set type: genes differentially expressed after treatment with a drug or compound
Resource: https://clue.io/

Up-regulated or higher (116):
ADCYAP1, ADH5, AKTIP, AMDHD2, ANKRD26, APAF1, APOE, ARID5B, ASCC3, ATP2A3, ATP5F1D, ATP6V0A1, ATXN10, BCL10, BIN3-IT1, BRD3OS, CACNA1I, CAPG, CASKIN2, CCKAR, CCNC, CCND3, CDHR1, CEP76, CFH,
CHML, CLCNKB, CLDN18, CLOCK, COPS8, COX7C, CPA2, CPD, CRBN, CXCR4, DCAF11, DCX, DDX28, DKFZP434A062, EI24, EMC7, ENDOU, FAM234B, GRK6, GUF1, H2AZ1, HFE, HMBS, HUNK, HUS1,
IDH3A, IDUA, IFT81, IL17RC, IL1R1, ITCH, ITGA2B, ITGA4, ITPK1, KCND3, KCNMA1, KNG1, L1CAM, LHCGR, LONP2, LOX, MAP4K5, MARCHF1, MIS18A, NABP1, NAP1L1, NOS3, NPHS1, NR2E3, NRXN2,
ODAD2, OPLAH, P2RY14, P2RY2, PAIP1, PGRMC1, PHKB, PLPBP, PNLIPRP2, PPP2R5D, PREP, PREPL, PROM1, PSG1, PTPRC, PVR, PYY, RTN3, SHTN1, ST6GAL1, SULT1E1, SYNRG, SYTL2, TAF5L, TAPBPL,
TBC1D1, TBPL1, TCF3, TGM3, TLL2, TM4SF1, UBAP2L, WASHC3, WFDC8, WSB1, XPNPEP2, ZBTB24, ZBTB38, ZKSCAN4, ZNF148, ZNF329

Down-regulated or lower (103):
FERMT2, AKR1C1, BLOC1S1, BFAR, TFDP1, AP1M2, EGFR, PPIL2, FICD, RFC2, DICER1, CA1, CDC45, ACTR1A, CHST3, OXCT1, MRPL19, OSGIN1, C10orf95, CENPM, HROB, BHMT, BST1, CLDN3, ATP6V1D,
FH, ABCC3, MTERF3, ARID4B, PCM1, ECEL1, DENR, PRL, ATRX, BAD, ACAT1, NRAS, ARF1, CROCC, CYBB, CASP3, ELAVL1, BGN, CLEC4M, AKT3, CDC14B, ARHGAP11A, B3GALT1, HNRNPH2, CREBZF,
ABCG1, NTRK2, EPB41L1, CDKN2D, ADRB3, APBA1, BHLHE40, IPO13, HLA-DMA, ARHGEF2, H3C11, HNRNPH3, KIF2C, COL4A3, AK2, BABAM2, CYB5A, CASP10, SH3BP5, AMBN, JPT2, NR1I2, HPRT1, SMNDC1, LINC01565,
DDX23, AMACR, ADAP1, CHRNG, LST1, ATOX1, DCTN5, SF3B4, CHIC2, CAMSAP2, CETN3, LHX2, CDK6, FGFR2, CDK10, BRD4, BLNK, ASIC2, CCDC25, ACSBG1, CPT2, ARHGAP25, RFX5, BET1, BRF2,
AFM, GAP43, FAM13A
